Organism: Homo sapiens
Source: DSigDB
Evidence: expression signature from Connectivity Map microarrays

Down in MCF7 cells (15):
H2AC17, DHRS3, CREM, NCALD, SLC39A8, APP, NR2F2, CCNE2, PRR15L, PP14571, OVOL2, FAM30A, TMT1A, BRINP3, E2F8

Up in MCF7 cells (50):
- AEN (apoptosis enhancing nuclease)
- ALDH1A3 (aldehyde dehydrogenase 1 family member A3)
- AP1S1 (adaptor related protein complex 1 subunit sigma 1)
- ATF3 (activating transcription factor 3)
- BAX (BCL2 associated X, apoptosis regulator)
- BTG2 (BTG anti-proliferation factor 2)
- CDKN1A (cyclin dependent kinase inhibitor 1A)
- CYFIP2 (cytoplasmic FMR1 interacting protein 2)
- CYP1A1 (cytochrome P450 family 1 subfamily A member 1)
- CYP1B1 (cytochrome P450 family 1 subfamily B member 1)
- DDIT3 (DNA damage inducible transcript 3)
- DDIT4 (DNA damage inducible transcript 4)
- DLX2 (distal-less homeobox 2)
- EGR3 (early growth response 3)
- ETV5 (ETS variant transcription factor 5)
- FAS (Fas cell surface death receptor)
- FDXR (ferredoxin reductase)
- FOSL1 (FOS like 1, AP-1 transcription factor subunit)
- FOSL2 (FOS like 2, AP-1 transcription factor subunit)
- GADD45A (growth arrest and DNA damage inducible alpha)
- GDF15 (growth differentiation factor 15)
- HSPA1A (heat shock protein family A (Hsp70) member 1A)
- HSPA1B (heat shock protein family A (Hsp70) member 1B)
- HSPA4L (heat shock protein family A (Hsp70) member 4 like)
- HSPH1 (heat shock protein family H (Hsp110) member 1)
- ID3 (inhibitor of DNA binding 3)
- IP6K2 (inositol hexakisphosphate kinase 2)
- JUN (Jun proto-oncogene, AP-1 transcription factor subunit)
- LIF (LIF interleukin 6 family cytokine)
- MAFF (MAF bZIP transcription factor F)
- MCL1 (MCL1 apoptosis regulator, BCL2 family member)
- MDM2 (MDM2 proto-oncogene)
- MIR1204 (microRNA 1204)
- MIR612 (microRNA 612)
- MSX1 (msh homeobox 1)
- NEAT1 (nuclear paraspeckle assembly transcript 1)
- NOTCH1 (notch receptor 1)
- NYNRIN (NYN domain and retroviral integrase containing)
- PDE4A (phosphodiesterase 4A)
- PHLDA3 (pleckstrin homology like domain family A member 3)
- PMAIP1 (phorbol-12-myristate-13-acetate-induced protein 1)
- PVT1 (Pvt1 oncogene)
- SESN1 (sestrin 1)
- SLC7A11 (solute carrier family 7 member 11)
- TIGAR (TP53 induced glycolysis regulatory phosphatase)
- TIPARP (TCDD inducible poly(ADP-ribose) polymerase)
- TNFRSF10B (TNF receptor superfamily member 10b)
- VEGFA (vascular endothelial growth factor A)
- XPC (XPC complex subunit, DNA damage recognition and repair factor)
- ZNF79 (zinc finger protein 79)

Down in PC3 cells (60):
- LINC00273 (long independently transcribed non-coding RNA 273)
- TNFRSF12A (TNF receptor superfamily member 12A)
- CRIP2 (cysteine rich protein 2)
- NBPF11 (NBPF member 11)
- NBPF15 (NBPF member 15)
- APP (amyloid beta precursor protein)
- PRNP (prion protein (Kanno blood group))
- PLP2 (proteolipid protein 2)
- PPIF (peptidylprolyl isomerase F)
- NREP (neuronal regeneration related protein)
- NBPF9 (NBPF member 9)
- ENC1 (ectodermal-neural cortex 1)
- LSM4 (LSM4 homolog, U6 small nuclear RNA and mRNA degradation associated)
- YWHAZ (tyrosine 3-monooxygenase/tryptophan 5-monooxygenase activation protein zeta)
- PSMC3 (proteasome 26S subunit, ATPase 3)
- MET (MET proto-oncogene, receptor tyrosine kinase)
- PSAP (prosaposin)
- F2RL1 (F2R like trypsin receptor 1)
- FZD8 (frizzled class receptor 8)
- NBPF8 (NBPF member 8)
- PLEC (plectin)
- LOC100505991
- NBPF10 (NBPF member 10)
- MAP2K6 (mitogen-activated protein kinase kinase 6)
- NBPF7P (NBPF member 7, pseudogene)
- KDELR3 (KDEL endoplasmic reticulum protein retention receptor 3)
- ARF1 (ARF GTPase 1)
- GAPDH (glyceraldehyde-3-phosphate dehydrogenase)
- MIR3620 (microRNA 3620)
- RBFOX2 (RNA binding fox-1 homolog 2)
- POLR2E (RNA polymerase II, I and III subunit E)
- ACTR2 (actin related protein 2)
- POGK (pogo transposable element derived with KRAB domain)
- SH3BGRL3 (SH3 domain binding glutamate rich protein like 3)
- NBPF14 (NBPF member 14)
- HSP90AB1 (heat shock protein 90 alpha family class B member 1)
- P4HB (prolyl 4-hydroxylase subunit beta)
- TMEM230 (transmembrane protein 230)
- GPR87 (G protein-coupled receptor 87)
- ITGA6 (integrin subunit alpha 6)
- NBPF12 (NBPF member 12)
- PERP (p53 apoptosis effector related to PMP22)
- GANAB (glucosidase II alpha subunit)
- RPL18A (ribosomal protein L18a)
- KAT6B (lysine acetyltransferase 6B)
- PIGC (phosphatidylinositol glycan anchor biosynthesis class C)
- EIF5A (eukaryotic translation initiation factor 5A)
- STIP1 (stress induced phosphoprotein 1)
- TAGLN2 (transgelin 2)
- CLPTM1 (CLPTM1 regulator of GABA type A receptor forward trafficking)
- PLAU (plasminogen activator, urokinase)
- ACTB (actin beta)
- DVL3 (dishevelled segment polarity protein 3)
- AXL (AXL receptor tyrosine kinase)
- APLP2 (amyloid beta precursor like protein 2)
- SNORA68 (small nucleolar RNA, H/ACA box 68)
- GNL3L (G protein nucleolar 3 like)
- TUG1 (taurine up-regulated 1)
- ENO1 (enolase 1)
- SDHC (succinate dehydrogenase complex subunit C)

Up in PC3 cells (37):
APH1A, ARIH1, BAX, BIRC3, CHORDC1, COG5, CSTF2T, CXCL8, CYP1B1, EYA4, GDF15, HIRA, HNRNPK, HSPA1A, HSPA1B, HSPH1, ID3, JMJD6, KHSRP, KIFC1, LMNB1, MAGOH, MAP3K14, MIR7-1, MSL2,
NFKBIE, PIP5K1A, PPAT, PPP3R1, PTGS2, QKI, RAD23B, RCC1, SIK1, SIM2, SLC39A7, STC2

Compound: STOCK1N-35696
